Organism: Rattus norvegicus
Source: Enrichr library DrugMatrix
Set type: genes differentially expressed in rat or human cells and tissues after a compound
Resource: https://ntp.niehs.nih.gov/drugmatrix/

Up-regulated or higher (270):
Rmnd5a Cyp2e1 Uxt Sf3b2 Gsr Grpel1 Copz2 Herpud1 Eif4e2 Srm Rraga Dpys Uox Tmt1a Tmem14c Cnpy3 Ube2z Tst Mrfap1 Clk4 Ptgr1 Glyatl2 Cpn1 Sdhb Cisd1
Serpind1 Jagn1 Cox14 Acaa2 Bzw1 Trim28 Uso1 Pttg1ip Selenow Mat2b Use1 Rpl6 Tspan12 Abcc2 Atp6v0b Bet1 Rps19 Mrps9 Ndufb11 Mtarc2 Anpep Fads1 Grhpr Pnp Cyp2c22
Naxd Stbd1 Babam2 Atp5pb Akr1a1 Cyb5a Gars1 Bola1 Adprs Stap2 Cyp7a1 Mrpl17 Cldn3 Smim14 Dram2 Ssna1 Copb2 Plpp3 Sub1 Cd63 Cops4 Npc2 Fcf1 Gadd45gip1 Mpnd
Ddx27 Ugp2 Fam98a Ipo7 Nipsnap1 Bri3 Snx5 Selenbp1 Gamt Rarres2 Abhd14b Rpl10 Prodh2 Gadd45a Adh1c Nupr1 Mrpl28 Rnd2 Gys2 Slc2a2 Trir Naxe Cdc42 Parl Psma6
Enpp2 Tmem176a Rcl1 Msrb1 Dio1 Kdm5b Oxa1l Atp5mc3 Mat1a Bsg Haao Dmac1 Wfdc2 Dcxr Adi1 Adh4 Usp2 Urah Ctsf Eef1b2 Kgd4 Vdac2 Serpina11 Gmppa Fn3k
Phpt1 Macrod1 Tmem97 Cd302 Pold4 Tor1a Dnajb9 Mtch2 Fabp7 Lamtor1 Mtarc1 Atp5mc2 Alad Pole4 Lypla1 Slc38a3 Cbr4 RT1-Da Klkb1 Coa5 Arpin Gstp1 C13h1orf115 Iah1 Thnsl2
Ubl4a Cpne8 Psmd3 Pcf11 Stat2 HSD3B Pbld1 Ppp2r1b Vps25 Egln1 Rpl18 Tprg1l Dhrs1 Nedd8 Polr2c Baat Erlin1 Stmp1 Higd2a Slc25a33 Hspa8 Dsp Serp1 Gstt3 Mrps24
Pfdn1 Ahcy Yipf5 Sec11a Eif3g Plau Tmem126a Lsm10 Son Ndufs7 Bcar3 Phb2 Gclm Nit2 Sar1b Tmem218 Apoa2 C18h18orf32 Mgat1 Acaa1b Psma1 C4bpa Apoe Fbxw11 Larp7
Nme3 Tcp1 Hprt1 Copa Fmo1 Kansl2 Fcna Agxt2 Degs1 Acad8 Khk Sc5d Sft2d1 Hao2 Htra1 Plg Usp5 Rps15 Cpq Rab11a Cpt1a Cops9 Cox19 Pmvk ARD1
Gda S100a16 Tyrobp Hcfc1r1 Jade1 Msmo1 Polr2i Fmo5 Polg2 Nap1l4 Slc17a5 Inmt Snx3 Usp38 Ppp3ca Bloc1s2 Tram1 P4ha2 Rufy3 Hsd17b2 Nsun2 Unc50 Yipf1 Cideb Mrps16
Ugdh Rexo2 Ppp1cc Npm1 Mcee Tmem256 Sult1e1 Slc37a4 Atp6v1h Apoa1 Plrg1 Ppa1 Rpl12 Atp6v1c1 Vps29 Shmt2 Tfg Pccb Psme1 Pemt

Down-regulated or lower (330):
Abcb11 Abcc6 Acadl Acadm Acads Acly Acox1 Acp2 Acsl1 Adora3 Adra2b Adtrp Auh Agpat2 Agt Aif1 Aifm1 Akap4 Akr1c14 Alb Aldh3a2 Aldh6a1 Amfr Aox1 Apcs
Apoa5 Apoo Asgr1 Atp5f1a Atp5f1c Atp5f1d Atp5mc1 Atp5po Avpr1a Azgp1 Bach1 Banf1 Bckdhb Bmal1 C17h6orf62-ps1 C1qa C1qb C1qbp C2 C3 C5l1 Ca3 Calm2 Capn15 Carhsp1
Cbs Ccl6 Cd74 Cdc50a Cdh1 Cdo1 Cebpa Ces1c Cfi Cfl1 Churc1 Clpx Cmbl Cox5a Cox7b Cp Crot Csrp1 Cth Ctsc Ctsl Cxcl12 Cxxc5 Cycs Cyp1a2
Cyp2a2 Cyp2c11 Cyp2c6 Cyp2f4 Cyp3a18 Cyp3a23-3a1 Cyp4f6 Dapk1 Depp1 Dgat2 Dhtkd1 Diaph1 Dnajc3 Dpp4 Dpyd Dstn Ebp Ebpl Ece1 Echs1 Eci3 Eef2 Ei24 Eif4a1 Enpep
Ephx1 Ethe1 F10 Faap24 Fabp1 Fah Fahd2a Fasn Fbp1 Fbxo9 Fcgrt Fetub Fgb Fmo3 Ftcd Fth1 G0s2 G6pc1 Gabarap Gbe1 Gc Gchfr Gck Gckr Gdf15
Gdi2 Ghdc Gjb1 Gk Glod5 Gls2 Gnmt Gstm1 Gsta3 Hadh Hadhb Hmga2 Hmgn1 Hnrnpk Hnrnpm Hp Hrg Hsd17b10 Hsd17b12 Hspa5 Hspb3 Ibsp Inhbe Insig2 Ip6k1 Irak1
Isca2 Itih3 Itih4 Ivd Kank1 Kcna2 Kdelr2 Kmt2b Kynu Lamp2 Lamtor2 Lcat Ldha Ldhal1 Lhpp Lipc Litaf LOC120101643 LOC302085 LOC685548 Lrp1 Lrpprc Luc7l2 Lypla2 Mag
Mal2 Map2k5 Marchf6 Mbl1 Mdh2 Mgat3 Mif Mmp2 Mrps35 Mrps5 Ndfip1 Ndufa3 Ndufa5 Ndufb5 Ndufb8 Ndufs2 Ndufv2 Nfe2l2 Nfib Ninj1 Nipsnap3a Nlgn2 Nme2 Nnt Notch2
Nptxr Nr1h3 Nrep Nudt4 Oaf Orm1 Osgin1 Otc P4hb Pabir1 Pah Papss2 Park7 Pcca Pck1 Pdia3 Pdia5 Pecr Peli1 Perp Pex13 Pgk1 Pgrmc2 Pigr Pkdcc
Pklr Pmpca Pnrc1 Pon1 Pon2 Popdc2 Ppdpf Ppp1r3c Prdx1 Prelid1 Prodh1 Prph Psma4 Psma5 Psmc1 Psmc2 Psmd2 Psme2 Psme4 Pts Rad23b Raly Rbm39 Rbp1 Rdh16
Reep6 RGD1565157 Rida Rnase4 Rnaset2 Rnf130 Rnf8 Rnls Rpl23 Rpl29 Rpl32 Rpl39 Rps11 Rps20 Rps3a Rpsa Scn4a Scp2 Sdcbp Sdf4 Sdhd Secisbp2l Selenof Selenoi Selenop
Sephs2 Septin9 Serpina10 Serpina3c Serpina3m Serpina3n Sert1 Shfl Sigmar1 Slc16a1 Slc22a1 Slco2b1 Slpi Smad5 Smpd1 Snw1 Sod1 Sod2 Spp2 Sptbn1 Srd5a1 St3gal6 Stac3 Stard10 Suclg1
Sult1a1 SULT1C1 Sult2a1 Tacr1 Tagln2 Tbca Tgm2 Tmbim6 Tmed2 Tmed7 Tmed9 Tmem205 Tollip Tpt1 Tsc22d1 Txn1 Ubl3 UGT1A6 Ugt2b15 Upb1 Uqcrc2 Vdac3 Vegfa Vkorc1 Vps51
Vtn Wbp1l Zfhx4 Zfp36l1

Set: Procarbazine-54 mg/kg in Water-Rat-Liver-3d
